C1QL2
Homo sapiens, CM4AI KOLF21J CRISPRi Gene Perturbation Atlas, Harmonizome

Up-regulated genes (216):
ABCA13, ABCG5, ABHD16B, ADAM29, ADIPOQ, ADRA1B, AMDHD1, ANKK1, ANKRD39, ANXA3, ASB10, ASB11, ATP2B3, BAAT, BET1L, BOLL, BRDT, BSX, C10orf105, C1orf141, C1orf146, C6, CAMK2B, CAMP, CARMIL1,
CATSPERH, CBLN3, CCDC198, CCDC27, CCNA1, CD27, CDC42EP3, CDH12, CES4A, CFAP47, CHRNA7, CHRNB2, CHRNB3, CIMIP7, CISD3, CLEC20A, CMKLR2, CNTF, CREBBP, CTF1, CXCR4, DEFB107B, DEGS2, DNAAF6, DRGX,
DSG1, DUOX2, EFR3A, EIF3CL, EMC8, EPCIP, FAM13A, FAM161B, FBXL19, FBXO39, FNDC1, FRK, GALNT5, GCGR, GNLY, GOLGA4, GOLGA8N, GPT2, GUCY1A1, HCRTR2, HEPACAM, HNRNPDL, HTRA4, HUWE1, IL1RAPL2,
INSC, KCNE2, KIF12, KLHL35, KLHL41, KLK12, KLK4, KMO, KRABD1, LAMB3, LBX2, LDHC, LOC107986837, LPO, LRCOL1, LRIT3, LRRC61, LYPD5, MAGEB17, MAP2, MAP3K7CL, MISP, MRC1, MRPL58, MSX1,
MTFR1, MTHFSD, MYH4, MYLK2, NAA11, NBPF14, NDUFS1, NIBAN3, NLGN1, NLRP11, NME7, NMUR2, NPFFR1, NR5A1, NUTM2A, NUTM2D, OR2AJ1, OR2L2, OR56B1, OR5B21, OR7C1, OR9A2, P3H1, PALM2AKAP2, PAX6,
PCDHGA7, PGA3, PIP, PLA2G4E, PLEKHD1, PLEKHG3, PNMA6F, PNMA8B, PODN, POFUT3, POLE2, PPP1R14C, PRELP, PROKR1, PROX2, PROZ, PRSS21, PSMF1, PTK6, RAB41, RAB5C, RASL11A, RASSF3, RGMA, RGS4,
RHCE, RNASE11, RPEL1, S100A9, SAMD5, SCML4, SCRT1, SEPTIN7, SERPINB5, SERTM2, SIGLEC1, SIM2, SKOR2, SLC17A6, SLC1A2, SLC28A2, SLC2A7, SLURP2, SMCO3, SPAM1, SPDYE11, SPINK6, SPINK9, SPRYD3, SQOR,
SST, SSTR2, STEAP4, SULT1A4, SYCP2, TAF9B, TCAF2, TCIM, TCN1, TDRD9, TENT4A, TEX29, TEX52, TG, THSD1, TM4SF1, TMEM132B, TMEM236, TOGARAM2, TPM3, TREH, TRIM36, TRIP4, TRMU, TRPC7,
TTC23, TTLL8, TUBB8, TXLNB, UBN2, USP5, VPS13D, WEE2, WFDC11, WNT9B, ZAR1L, ZBTB40, ZNF396, ZNF638, ZNF804A, ZSCAN5B
